# MEF2B

Organism: Homo sapiens
Source: Harmonizome dataset CM4AI KOLF21J CRISPRi Gene Perturbation Atlas
Set type: gene perturbation
Association: gene-gene perturbation associations by differential expression of gene A following perturbation of gene B
Measurement: gene expression by RNA-seq

myocyte enhancer factor 2B. The product of this gene is a member of the MADS/MEF2 family of DNA binding proteins. The protein is thought to regulate gene expression, including expression of the smooth muscle myosin heavy chain gene. This region undergoes considerable alternative splicing, with transcripts supporting two non-overlapping loci (GeneID 729991 and 100271849) as well as numerous read-through transcripts that span both loci (annotated as GeneID 4207). Several isoforms of this protein are expressed from either this locus or from some of the read-through transcripts annotated on GeneID 4207. [provided by RefSeq, Jan 2014] (NCBI Entrez Gene Database, 100271849)

Increased expression (234):
ANKRD55, SLC39A5, DUSP8, KCNK9, IFITM10, IL31RA, PAX5, MS4A4A, SPAM1, HKDC1, GTSF1, CCDC42, CCNB3, EPPIN, VIT, MXRA5, PHF24, MS4A6E, CRYGN, BMX, GUCY1A1, WNT4, B3GALT2, CCNA1, LHX2,
POTEI, PRAM1, TMIE, WEE2, ASB15, SOX9, SRL, TPBGL, SCGB3A1, GPR52, NPAP1, CHRND, AKR7L, AKAP14, TRIM17, RFPL3, PRDM1, OTUD6A, GSG1, MGARP, SLC28A2, LRRIQ4, CPLX3, CA1, PECAM1,
ASPA, PEAR1, SLC25A45, DUSP10, GJB3, PDE7B, BATF, XCL1, XCL2, LOC105378220, COXFA4L2, KRT86, FIMP1, FOXN4, ACSL5, MYPN, OR52E5, LY6K, IMPG1, IMPG2, AANAT, ST6GALNAC1, SPMIP11, EXOC1L, CIMIP3,
MDFIC2, CFAP107, G6PC1, FAAP100, H1-6, SQOR, SELL, KHDC1L, HPR, PPP1R42, TRIM63, CLDN2, FGFBP2, PRB4, ATP13A4, RS1, OR2A25, OR2J1, NHLRC1, ATP4A, MLANA, LRRN4CL, DLK2, ASIC3, TMEM119,
ATP2B3, LSP1, TLR8, ERAS, PYHIN1, SLITRK6, FITM1, RNASE13, RNASE10, EPN3, CAMK2A, CALHM3, SLC6A17, RTN4RL1, SNTN, CGA, RNF148, FOXO6, NOX1, BTNL8, GPR12, PMP2, PCDHGB4, KCNC2, IL17REL,
ACSM4, KMO, BRDT, OPRK1, EFCAB3, LPAR5, SP100, DDX4, KCNS1, TCP11X2, TGM3, TDO2, FXYD3, RHOJ, CHIT1, AMN, TMEM31, CXorf58, PRSS21, VMO1, SLC36A3, ITGAM, OR6J1, ITGA8, C20orf144,
ALDH1A1, PLA1A, HS3ST6, RANBP3L, SHISA8, AHSG, IL33, TAGAP, DNTT, LPA, ICAM2, ISL1, IRX1, CLEC2B, SLC17A7, IGSF6, ABCF3, WDR36, TMPRSS4, ABCG8, PRR22, SPACA9, GPRASP2, KCNB2, SHANK3,
ENPEP, HEXB, INTS6L, TCF7L1, SYN2, PFKM, CCDC34, MOSPD1, GLUD1, FOS, SEC14L4, NLRP14, DQX1, CRYBG3, HDAC7, RUMY3, ABHD18, AK2, HSPB2, DDX27, H4C13, DNAAF19, ADGRG1, DHRSX, CXCR2,
SCN3B, CRABP2, RAB32, DDX21, HEXIM1, ZNF687, CDC25A, RNF145, LARP4, SH3BP4, NAIF1, AMZ2, BKGD, EIF1AX, PLAGL1, HRAS, SERF1B, HLA-C, EIF3I, CNBD2, MED30, C1QTNF3, KAT6A, DNAJC30, LRRN2,
B3GALNT2, RIGI, G6PD, CSNK1E, RBFOX2, NBPF19, ANKRD30BL, SLC24A1, ITGA6

Decreased expression (95):
SPINK5, TEX11, CFAP61, PLD6, CCDC121, PLEKHD1, PARP9, TENT5C, AIFM2, MYO7A, FGF9, TUBB8, SPDYE2B, HBA2, SLC6A18, GGN, ZNF492, C11orf87, CA9, DRICH1, RGPD4, TOMM20L, SLC16A11, LRRC61, MSC,
SPMAP2L, CCR6, C1orf105, SMPD2, GBP4, SLC2A7, DCAF12L1, FMO3, GRK7, C17orf107, C2CD4B, MAGEB17, CCDC92, GPRC6A, FTCD, KLHL11, FGF8, L2HGDH, C10orf95, SLC35B4, RRP1B, FANCG, ZNF850, SLC20A1, UNG,
FBXO48, DPYSL4, ASH2L, AZIN1, RCSD1, PVALB, ZNF625, CLCN5, TAF5L, VSTM5, LAYN, BEND7, TGM2, TBC1D14, MFAP3L, NUP133, PPP1R15B, ANPEP, ZNF774, ICAM1, C19orf38, FRMD4B, COX16, ONECUT2, CHST2,
VPS45, TMEM231, DNHD1, INCENP, PURB, PEX12, B3GNT3, RNF135, ZNF791, ARID1B, ADAP2, CASP8AP2, PLEKHO1, KIF7, MEAK7, GSDMD, ATG3, RUVBL2, FKBP8, UBE2W
